Organism: Homo sapiens
Source: Enrichr library HDSigDB Human 2021
Set type: gene signatures collected for Huntington's disease research
Resource: https://www.hdinhd.org/

Genes (496):
ABCD2, ACAD11, ACSL4, ACSM2A, ACSM2B, ACTB, ADCY9, ADORA1, AGFG1, AHNAK, AIF1L, AIMP1, AKR1B10, AKR1B15, ALCAM, ALDH2, ANKRD33B, ANKRD61, APC, AR, ARC, ARHGAP5, ARPP19, ARPP21, ASPM,
ATN1, ATP2B2, ATRX, AVPI1, BBLN, BDNF, BHLHA15, BHLHE40, BMP1, BRINP1, BRS3, BTBD10, BTC, BTF3L4, BZW1, CACNA1A, CACNA2D1, CAMK2G, CAMK4, CAMKK2, CAP2, CAPN6, CAPN8, CASK, CATSPERZ,
CBL, CBX1, CCDC34, CCDC88A, CCKBR, CCL27, CCL8, CCN2, CCNH, CCNT2, CCR2, CD96, CDADC1, CDH11, CDIPTOSP, CDK6, CHN1, CHST11, CITED4, CLDN4, CLDN8, COCH, COL19A1, COL4A3, COPS2,
CORO1A, CORO1C, CPB1, CPD, CPEB4, CREB1, CRIM1, CRP, CSMD1, CSN1S1, CSN3, CSNK2A1, CSNK2A3, CUX1, CXCL14, CXCR1, CXCR2, CXCR6, CYP2C18, CYP2C19, CYP2C9, CYP4A11, CYP4A22, DBP, DCK,
DCLK1, DCX, DDHD1, DDIT4L, DDX6, DEK, DGKZ, DHX30, DIO2, DIPK2A, DMTF1, DNAJC2, DNAJC21, DNM1L, DOC2A, DRD2, DUOXA1, DUSP1, DUSP13B, DUSP14, EGR2, EIF3A, ELAVL1, ELAVL2, EMSY,
ENC1, EPB41L1, EPHA4, EPM2AIP1, EPOP, EPS8L2, ERAL1, ERCC6L, ERGIC2, ESR1, FANCI, FAR1, FBN1, FBXL3, FBXO33, FBXW7, FDFT1, FGFR1OP2, FHIP1B, FHOD3, FIGNL1, FMO2, FMOD, FOXN1, FRMD6,
FUT8, FUT9, GABBR1, GABRA1, GABRB2, GABRB3, GABRD, GAD1, GCM2, GCNT2, GDPD5, GFRA2, GM2A, GMFB, GNA14, GP1BB, GPRC5B, GPT2, GRIA3, GRSF1, GSTM1, GSTM5, GUCY1A1, H2BC10, H2BC11,
H2BC21, H2BC4, H2BC5, H2BC6, H2BC7, H2BC8, HAVCR1, HCAR2, HCAR3, HESX1, HIF1A, HIPK3, HMGCR, HNRNPA3, HNRNPLL, HOMER1, HPGD, HRG, HS2ST1, HSP90B1, HSP90B2P, HTRA3, ID2, IFNA1, IFNA10,
IFNA13, IFNA14, IFNA16, IFNA17, IFNA2, IFNA21, IFNA4, IFNA5, IFNA6, IFNA7, IFNA8, IGFBP4, IGFBP5, IGFBP6, IGKC, IGKV4-1, IL20, IL36B, INCENP, IRX5, ITGAV, ITGB5, ITIH5, ITPKA, ITPR1,
JDP2, KALRN, KCNB1, KCNMA1, KCNQ5, KCTD1, KDM5A, KIAA1217, KIF1C, KIF5C, KLB, KLF10, KLRC4-KLRK1, KLRK1, KPNA1, KRT6A, KRT6B, KRT6C, KRTAP4-11, KRTAP4-3, KRTAP4-5, KRTAP5-10, KRTAP5-2, KRTAP5-7, LAMP5,
LANCL2, LASP1, LHX3, LIN7B, LINGO1, LPGAT1, LPL, LRRC4, LTA4H, MACIR, MAGI2, MALAT1, MAP2, MAP3K5, MAPK6, MARCKSL1, MAST3, MC2R, MCM10, MED1, MGLL, MIDN, MIS18BP1, MLLT6, MNDA,
MPEG1, MRPL42, MS4A1, MSH6, MTCH2, MUC20, MYBL2, MYH6, MYH7, MYL4, MYO5A, NAA15, NAPA, NCAM1, NCBP2AS2, NDN, NECTIN3, NEFM, NET1, NETO1, NFIX, NFYA, NGEF, NLK, NPC1,
NPHP3, NPNT, NPTXR, NR2C2, NR4A1, NRCAM, NRG3, NUMB, OLFM1, OR5P3, OXR1, PAPOLA, PARM1, PAXBP1, PCMTD1, PDE7A, PDZRN3, PEX3, PFKFB2, PHACTR1, PI4KA, PIP, PKHD1L1, PLA2G2D, PLCB1,
PLOD2, PLXND1, POLR2A, PPARGC1A, PPP1R3A, PPP1R7, PPP2R1A, PRADC1, PRL, PRSS1, PRSS2, PRSS3, PRSS3P2, PSIP1, PTGS2, PTN, PTPRD, PTPRF, PYHIN1, R3HDM1, RAB3C, RAB40A, RAB40AL, RAB40B, RABEP1,
RAD51B, RASD2, RASGRP1, RASL10A, RBM39, RBM5, RCAN2, REM2, REXO4, RGS4, RGS8, RIMS2, RIN1, RNASE2, RNASE3, RNF114, RNF17, RPIA, RPTN, RSPO1, RSRC2, RYR2, S100A6, SACS, SAMHD1,
SCARA5, SCN1A, SELL, SELP, SEMA4A, SEMA7A, SENP2, SERPINA1, SERPINB11, SERPINB9, SLC12A1, SLC12A2, SLC17A3, SLC22A10, SLC22A25, SLC22A9, SLC23A1, SLC25A17, SLC25A2, SLC27A5, SLC66A2, SLC6A4, SLC7A13, SLC8A1, SLCO1A2,
SMARCD1, SMC6, SMYD2, SOWAHA, SPEG, SPOCK1, SRF, SRRM2, SSR1, STARD8, STRBP, STYXL1, SYNCRIP, SYNE1, SYNE2, SYP, SYT1, SYT11, TAAR1, TAB2, TAGLN2, TANC1, TAS1R1, TBCE, TBL1X,
TBL1Y, TCL1B, TDO2, TFRC, TMEM109, TMEM43, TMEM59, TNFRSF25, TNNC1, TNNT2, TNRC6A, TPD52L3, TPP2, TPR, TRIM37, TRIM43, TRIM43B, TRIM49, TRIM49B, TRIM49C, TRIM49D1, TRIM49D2, TRIM51, TRIM51G, TRIM64,
TRIM64B, TRIM64C, TRIM77, TRPC3, TSPAN8, TTC13, TTC14, TTC3, TTL, TUBA1A, TUBA1B, TUBA1C, TXN, TYR, TYRO3, UBE2M, UBE2V2, UGT2B10, UGT2B11, UGT2B15, UGT2B17, UGT2B28, UGT2B4, UGT2B7, UHMK1,
UQCRC2, USP2, USP9X, USP9Y, VIP, WNK1, WNT1, WNT2B, XPNPEP2, ZBP1, ZBTB16, ZDHHC14, ZFHX3, ZFPM1, ZFYVE21, ZG16, ZMYM5, ZMYND8, ZNF148, ZNF185, ZNF395

Gene set: Expression In Forebrain Of 4 Wk SCA1 Spinocerebellar Ataxia 1 Mice GSE2867
Study: GSE2867
